Gene list: CPC006 AGS 6H-a112550.cdx-11.1
Species: Homo sapiens
Database: Enrichr library LINCS L1000 Chem Pert
Set type: genes differentially expressed after treatment with a drug or compound
Resource: https://clue.io/

Up-regulated or higher (91):
ATF4, GPR137, KCNK5, ATXN10, ERAP1, PTMA, ACAA1, LMF2, NBR1, IFNGR1, MOG, ZNF451, LMO4, NPDC1, ITPR1, COL4A3, SRCAP, APBA1, CAB39, CLTB, KCND3, CEP57, FPGS, NPRL3, PRPF4,
SOS2, DRD2, INE1, IFT81, ADA, OGT, MTMR7, H2AC4, PPIA, ZNF83, CHMP3, CPD, CREB1, HSPA1L, TBC1D1, LHCGR, CCNC, NR4A3, PLPBP, TANC2, MSX1, ATP6V0E1, ICAM2, DLX2, HDC,
ZNF821, NOTCH2, KNG1, VEGFA, CTSL, IL16, IGFBP6, XPNPEP2, INF2, FASTKD5, KATNA1, CDK10, NOS2, XPO7, UBR7, CLIP1, HEMK1, TCP11L1, IGHMBP2, CEP76, PLCE1, BTD, GRK6, PPP1R12B, ATP5MJ,
ERG28, MAP2K2, RRP12, NCR3, CEBPD, DOCK6, LDB3, CPSF4, CXCL11, NR4A2, HIP1R, ECEL1, PTPRF, ITCH, WFDC8, P2RY13

Down-regulated or lower (60):
ABCC3, ABCC6, ACO2, ADCK2, AKR1C2, ALPK3, AMOT, AP3S2, APOE, ARG2, ARHGEF6, ARPC4, ATF7IP, ATN1, ATP1B1, BMP2K, C1RL, CASP10, CCKBR, CCT8L2, CDADC1, CFLAR, CGA, CHD7, CHRNB1,
CPS1-IT1, CUL5, DBP, DMP1, DNMT3L, DOK4, DPY19L2P2, EGFR, EHD3, FAM120A, FGA, FZR1, GDPD5, GNL3L, HADHA, HOXD10, IPO7, IRF5, LCOR, MRPL11, MTCL1, NALF2, NIPSNAP1, OXA1L, PLA2G2E,
POLD4, PRKAR1B, RETREG2, RUFY3, SLC1A4, SMC1A, SZRD1, TBPL1, TNFRSF4, ZNF79
